Gene list: GABRG1 knockdown 96h HCC515
Species: Homo sapiens
Database: Enrichr library L1000 Kinase and GPCR Perturbations
Set type: genes differentially expressed after knockdown, knockout, mutation or overexpression of the named gene
Resource: https://clue.io/

Up-regulated or higher (300):
ABCB11, ABCE1, ABL2, ADGB, ADM, AFF4, AGPAT4, AHNAK2, AIRIM, AKAP13, AKAP5, AKIRIN2-AS1, ALPL, AMIGO2, AP1G1, ARCN1, ARFGAP2, ARHGAP10, ARHGAP11A, ARPC5L, ARSL, ATAT1, ATIC, ATP2A3, ATP6V0C,
B4GALNT1, B4GALT6, BCL2L11, BICDL1, BIN1, BRAF, BTN1A1, C1QL1, C22orf46P, C2CD3, CACNA2D1, CALM2, CAVIN2, CCDC181, CCDC92, CCNF, CDC6, CDH4, CEBPB, CEP63, CEP68, CFAP74, CHKA, CHMP2B, CHRNB3,
CMA1, CMKLR2, CNR1, CNTN5, CNTRL, COL17A1, COMP, CORO7, COX10, CPLX2, CSF2RA, CT62, CUX1, CYP7B1, DCAF17, DCTN2, DENND1B, DET1, DGKE, DGLUCY, DHRS3, DLGAP5, DLL3, DMD, DNAI1,
DNAI4, DNAI7, DOCK5, DONSON, DPM2, DPYSL4, DRC3, DTX2, DUSP7, EDRF1, EEF1AKMT3, EIF3E, EIF4A1, EPPIN, ERAP1, ETNPPL, EXOC6B, EXOG, FAM107A, FAM120C, FAM131A, FAM13C, FAM186A, FAM86C1P, FGD6,
FGF7, FOXD2, FPGS, FRMD4B, G3BP1, GATB, GGNBP2, GPR135, GPR50, GRIN2D, H1-1, H1-3, H2BC11, H2BC3, H3-4, HAUS6, HCG4, HLA-DRB4, HOXA2, HOXD13, ICAM3, IKBKB, IL17A, IL2, IL4,
INPP5B, INSIG1, ISYNA1, KANSL3, KCNIP1, KCNJ13, KDM4D, KDSR, KLHDC10, KRTAP4-7, LAMA2, LAMA5, LARP1, LINC00115, LOC100128640, LOC257152, LOC284244, LRRC49, LSM7, MAGEB3, MAGOH2P, MAML3, MAP3K20, MAPK8, MARF1,
MCM3AP-AS1, MCM5, MRPS18C, MSH3, MST1R, MYCNOS, MYH9, MYO9B, NAGK, NAV3, NDUFA13, NEUROD6, NIN, NKIRAS2, NLE1, NLGN1, NMRK2, NOX3, NPDC1, NPHS2, NPTX2, NTNG1, NUCLEOLIN, ODR4, OR2B6,
OR2J2, OR2S2, OR52A1, OR7A17, OTOF, PARP11, PAXBP1, PCDHGA3, PFDN6, PGGT1B, PHC3, PHF14, PHOX2A, PKD2L2, PLCH1, PLCL1, PLEKHA2, PLEKHA5, PLEKHA6, PLEKHS1, PMS2P5, PNMA2, PODXL, POLR2D, POU4F2,
PPP3CB, PPP4R3B, PQBP1, PRO2012, PRRG4, PSG7, PTBP1, PTCD3, PTGDR, PVT1, PYCR1, PYGO1, RAB11FIP2, RAD51, RAD51D, RAP1B, RARS2, RBL1, RHOC, RIPPLY3, RMDN3, RMND5A, RNF126P1, ROS1, RPAIN,
RPL6, RPS6, SARDH, SARS1, SCN8A, SCRG1, SDC1, SEC14L3, SEMG2, SH2B2, SH3GLB2, SLC26A6, SLC27A3, SLC38A1, SLC39A2, SLC43A3, SLC7A5, SLITRK3, SMIM2, SNX19, SORBS3, SPACA1, SPAG11A, SPATA31C2, SPATA6,
SPIN2A, SPOP, SRM, SRP72, SRRM1, SSTR5, SSX7, SUV39H2, TAAR2, TACC1, TAF5L, TCAF1, TCIRG1, TEKT2, TIMP1, TMA16, TMEM131L, TNNT2, TPPP3, TSGA10, TSNAXIP1, TSPAN4, TSR1, TTPA, TUBG1,
TXNRD3, UGGT2, ULK4, UNC119B, UROS, USP29, USP7, UTP14A, VIM, VIPR2, WBP1L, WRAP53, XPC, XYLB, YBX1, YWHAB, ZCCHC4, ZFP69B, ZNF142, ZNF180, ZNF234, ZNF268, ZNF280D, ZNF442, ZNF771

Down-regulated or lower (300):
UBXN1, DYRK2, SHFL, CYTH3, RERE, SERGEF, SLC18A3, ZNF814, KCNQ4, HP1BP3, KRT8, KCNA2, CD63, KIR3DL3, ABCG4, GOLGA1, ZNF804A, AOC4P, CIRSR, PIK3R2, NPEPL1, CCDC28B, DND1, DNASE1L2, OGFOD2,
SLC35H1, LOC440792, MLN, YBX2, HTR2C, TIMP3, MSRA, SLC38A12, WDR25, ACKR3, EDN2, KCNH4, ZNF787, HAL, NEUROD2, CDH15, MARK4, SMIM7, ABCC8, UBE2M, MLYCD, RANBP2, CDK5, EDA, ZNF506,
TMPRSS4, NDUFA9, ZFHX2, ALOXE3, KIR2DS1, RPS3, ATP5F1C, CHRNE, GJA8, CACNA1I, PDC, KCNA3, ZNF783, DNMT3L, MICALL2, NPPA, SOX2, BTN3A1, MAN1B1, SLC35G2, TUSC2, TRIM15, RAD17, CACNG2, ASIC4,
ZNF223, ERICH1, ARHGEF6, RGR, AIPL1, PCDHB13, MUC6, DUX1, CARD14, DTX3, PRX, FUT5, PODXL2, TRPV5, HIGD1B, KCNJ14, SEMA3G, PSCA, C3orf36, DUS1L, RUNX2, DOK3, GRAMD1B, KIR2DL2, GABRA1,
ZBTB22, ZNF286A, RAB3GAP2, LMO1, PHF20L1, PLAUR, PRRG3, EIF2AK2, ANAPC13, IBA57, ZNRF4, CRABP1, NCR3, LDHC, KCNE2, MAPK11, BTNL3, BET1L, UCN, CELA2A, NPY5R, LZTR1, IGHA1, TAF12, CCS,
SIRT2, TNFRSF21, PPARD, CALB1, SAA3P, HMOX2, KYAT1, APOL5, CACNB4, SPDEF, ATP1A3, PGPEP1, GHSR, FBXO28, EPHB6, ARFRP1, CHST8, RTEL1, WDR41, MAP4K2, CPA1, RND3, ANKFY1, CDK11A, FARSA,
EPAS1, HTR1A, CCNB1, BAZ2A, GP1BB, FGFR2, HMHB1, RNF114, SORBS1, TBX4, PCDHB12, WDR26, MAPK8IP2, AVP, MKLN1, ROBO4, DDX47, CCKAR, MAGEB1, PELO, ADCYAP1R1, NYX, P2RX6, PRLH, TMEM160,
HSPB6, PGC, TCF3, SP1, MYOD1, KLF8, LOC100288594, THRA, MOCS1, IL12RB1, ABO, JPH3, KCTD2, MS4A1, SLC43A1, SLC17A4, SEMA6B, SLC19A4P, RPL18, POU6F1, PTPRN, CEND1, MID1IP1, RAPGEF3, TNR,
PPIA, SLC7A6, HAND2, CAMKV, MIR600HG, CAPN2, PEX5L, LTA, ASB6, CALR, SCRN3, KAT6B, ETV6, ESS2, ZFP36L2, TRANK1, FOXRED2, ANGPT4, FEV, PSMD2, ALDH3B2, EHMT1, KCNQ1DN, DPY19L4, TP53TG5,
N4BP2L2-IT2, N4BP3, TRIM23, PDIA2, FOXD1, ADAMTS5, TWF1, CEMP1, MADCAM1, ZBTB7B, PCDHA2, SCAND2P, HDAC1, ARL5A, FCER2, CORO2A, TAS2R4, CDS2, PLA2G2F, DNAJC22, ADCY1, STARD5, MKRN3, CEACAM4, MPC2,
SPATA2, CNOT9, HIF1A, PTGER4, PCDHB1, ZCWPW1, LIM2, CD46, BNC2, CBLIF, KIR2DS2, KCNS1, LY6E, REM1, AVPR1A, PHF11, SIGLEC7, WDR55, GRIK4, CDC42EP4, ACOT7, TAF4, HTR7, ZNF574, DOHH,
TPSD1, KIR3DL1, NCLN, PYY2, SFRP5, RPS6KA6, TMEM50B, ADRB2, MSC, LRRN3, PLIN2, PPP2R5D, IRF1, SLC66A1, LRAT, LGALS13, NRF1, ADGRD2, GPR45, LOC100129648, ARVCF, BTAF1, ST3GAL1, CDK13, NECTIN1
